Organism: Homo sapiens
Source: Enrichr library LINCS L1000 Chem Pert
Set type: genes differentially expressed after treatment with a drug or compound
Resource: https://clue.io/

Up-regulated or higher (136):
ALDOC, ARMC6, ARSD, ATP2B3, ATXN1, B4GALT7, BMP3, BNIP3L, CALU, CARD8, CASP1, CAST, CCKAR, CCKBR, CCL17, CCNA2, CD3G, CD4, CD80, CDC14A, CDC5L, CEP76, CGA, CLDND1, CLEC10A,
CMAS, CNOT1, CNPPD1, COLGALT2, CYP51A1, DCAF11, DDIT4, DDX28, DNAJC6, DOCK10, DOCK6, DPT, DXO, DYRK1B, DYRK2, EHD2, EIF3B, ENTPD4, EPHX2, EPRS1, ERBB3, FAM135A, FERMT2, GGCX, GMPPA,
GNAI3, GUF1, HACL2, HCG4B, HEXB, HOXB8, HSPA13, HSPG2, HTR3A, HUNK, HUS1, ICAM3, IER3, IFT122, IGFBP1, IGHM, IGKC, IQSEC3, ITGA2B, KCNA5, KCNJ12, KCNK5, KCNMA1, KIF18B, KLHL22,
LAMP2, LIN7A, LMO4, LOC220594, LONP2, LOXL2, LSM14A, MAP4, MARCKS, MCTP1, NEU2, NOP14-AS1, NOX4, NPAS2, NPFFR1, NPM1, NR2E3, NR3C1, NRF1, NTRK2, P2RY2, PDE4DIP, PPP1CA, PRAMEF11, PRDM5,
PRKG1, PRNP, PRR14, PTGDR, PTPN22, PTPRO, PVALB, PVR, QKI, RAB3GAP2, RFC5, RFX5, SLC17A7, SND1-IT1, STAC, SYNRG, TADA3, TAF6, TAOK2, TAX1BP1, TCF12, TCF3, TCFL5, TCOF1, TCP10L3,
TCP11L1, TGFBR2, TM4SF1, TNFAIP8, TNFRSF25, TRMT5, UBAP2L, WNT7A, WSB2, YIPF1, ZNF329

Down-regulated or lower (129):
ABHD2, ACTL8, ADCY2, ADGRB2, ADM, AGL, AMDHD2, AMIGO2, AMMECR1, AMZ2, ANKRD12, APBB2, APEH, APOOL, ARFIP2, ARHGAP25, ARID5A, ARMH3, ASB9, ASCC3, ASRGL1, ATP6V1D, ATXN7L1, B3GALT1, B4GALT3,
BBLN, BECN1, BID, BNC2, CACYBP, CALM1, CALM3, CALR, CARMIL1, CASKIN2, CCL19, CCR10, CCT5, CD209, CD55, CD81, CD8B, CDHR1, CENPE, CENPN, CEP135, CEP85, CHRNA4, CHST7, CLCNKB,
CLDN7, CLN3, CNTN5, COASY, COL11A1, COL11A2, COL1A1, COL9A2, COPS8, CPPED1, CRB1, CSRP1, CYLD, CYP1A1, CYP2D6, CYP4B1, DAXX, DCAF6, DENR, DFFA, DIAPH1, DLGAP1, DNASE2, EP300, EPHA3,
EPX, ERGIC3, ERLIN1, ESRRA, FBP2, FGA, FOXG1, GABRA4, GCAT, GGCX, GRB14, GUK1, GYS1, HADH, HDGFL3, HIKESHI, HPRT1, IARS2, IDH2, IL4R, IQGAP1, JADE2, KAZN, KLHL21, LAGE3,
MRPS2, NGRN, NPC1, OXCT1, PIGB, PLOD3, PLSCR1, PRR15L, PTK2B, QTMAN, RAB21, RAI14, RRN3, RTL10, SATB1, SCAND1, SLC35F6, SOCS2, ST6GALNAC2, STAT5B, SYNGR3, TBP, THAP11, TMCO1, TNFRSF4,
TSPAN6, UBE2J1, UBE3B, UTP25

Gene set: CPC014 A549 24H-p8624-10.0
